Organism: Homo sapiens
Source: Harmonizome dataset NIBR DRUG-seq U2OS MoA Box Gene Expression Profiles
Set type: drug perturbation
Association: gene-drug perturbation associations by differential expression of gene following drug perturbation
Measurement: gene expression by RNA-seq

Increased expression (13):
CCNI PRR11 PLIN3 SMARCC2 COX8A SOX4 LMNA ZBTB20 IREB2 INHBA VPS72 S100A6 MRPS18B

Decreased expression (6):
- LRRC37B (leucine rich repeat containing 37B)
- SF3B6 (splicing factor 3b subunit 6)
- MYL6 (myosin light chain 6)
- RPL11 (ribosomal protein L11)
- ZNF740 (zinc finger protein 740)
- NPTN (neuroplastin)

Set: AB-90-YR46_1uM
Dose=1uM, Prazosin, ADRA1B antagonist;Apoptosis Inducers;CDK1 Inhibitors targeting ADRA1B, CDK1 (Novartis, 4893)
Link: https://pubchem.ncbi.nlm.nih.gov/compound/4893
